Organism: Mus musculus
Source: Enrichr library RNAseq Automatic GEO Signatures Mouse
Set type: genes differentially expressed between conditions of a GEO RNA-seq study

Up-regulated or higher (250):
Psmb9, Rtp4, Lrrc25, Acta2, Aqp9, Adss1, Btk, Slfn1, Itgax, Fos, Gm45234, Carns1, Xpo6, Il18bp, Plekhg3, Mctp2, Tmem229b, Arrdc3, Gsap, Mtfr1, Aatk, Acss2, Ston2, Pik3cg, Bsdc1,
Slc11a1, Ptpn18, Rgs14, Pirb, Smg8, Prkcd, Gmip, Tmc6, Fes, Scnn1a, Arl4c, Cd37, Ugt1a6a, Frat2, Ltbr, Zfp92, Pira1, Akna, Ppp1r3d, Timm10b, Neurl3, Il6ra, Kbtbd7, Ptk2b, Eno1,
Pla2g7, AW011738, Amz1, Il16, Ggt5, Gpc6, Macir, Alox5, Ifi44, Sgms2, Tmem38a, Slc22a15, Gm17131, Zbtb7b, Zfp597, Prickle3, Stk40, Cyth4, Gm10521, Daglb, AC168977.1, E2f2, Arhgap9, Rhbdf2, AC109138.1,
Fut4, Zgpat, Rassf2, Slc24a1, Mdga2, Sema4d, Kif23, C130050O18Rik, Epha1, Dgkg, Cdk2ap2, Hk3, Foxd4, Bcl10, Tent5c, Myo1f, Tlr1, Hba-a2, Satb1, Sirpb1a, Klra17, Cdh23, Pram1, Vnn3, Slc12a9,
Il5ra, Cd52, Rab32, Gsdme, Plekhm3, Arhgap30, Rpl29, Tec, Rap1gap2, Oasl2, Ttc7, Cd300a, Fam111a, Lair1, H1f2, Unc93b1, Gm2a, Celf2, Gm6211, Gm17137, Zbtb39, Inpp4a, Pde7a, Tigit, Ctxnd1,
Nlrp1a, Hsd3b2, Tnfaip8l2, Was, Hk2, Glipr2, Arhgap24, Rbm47, GM10025, Runx3, Nbeal2, Capn1, Bcl3, Clec5a, Aacs, Rgs2, Card9, Mob3a, Klhl18, AI467606, P2ry13, Ighm, Retreg1, Pik3cd, Pik3ap1,
Cd300c2, Zfp831, Mpeg1, Bmpr1a, Pilrb2, Caps2, Dedd2, Abtb1, BC026585, Mbp, Gm13369, Arsg, Slfn8, Map3k9, Dock5, Isyna1, Oas3, Atp8b4, RP24-96N12.4, Camta2, Cyba, Cdc42ep3, Treml2, Gpsm3, Tlr8,
Fam217b, Adgre1, Apobec1, Psd4, Gfm2, 4930512M02Rik, Ces2b, Parvg, Plac8, Tpd52, Zbtb42, Rab11fip4, Arid3a, Mical1, Tbc1d10c, Dck, Gsg1l, Erp29, Cd101, GM10717, Pak1, Isg15, Treml6, Chmp1a, Hbb-bt,
Trim30a, Malt1, Sfxn5, Slc35h1, Rasgrp4, Fbxo31, Pigb, Mboat7, Orai2, Cyfip2, Tnfsf14, Rac2, Fcgr4, Gtf2ird2, Unc13d, Alas2, Ccdc88b, Icosl, Tacstd2, Wdfy4, Traf3ip3, Lrch4, Pi16, Sema4a, Nlrp12,
Glrx2, Cpa6, Relt, Dock11, Csf1r, Mpzl3, Abcd2, Mgam, Zfp36, Nat8l, Runx1, Sirpb1c, Cyp4f18, Slfn2, Gm13722, Sh3bp2, Grk6, Stard5, Dennd4b, Mbd6, Dtx4, Atp1a3, Insyn2b, Zfyve26, Pag1

Down-regulated or lower (250):
Gm10051, Plcb4, RP23-154H18.2, mt-Nd5, Ndufa9, Rgs5, Trappc10, Il33, Rps7, Rnf168, Cox6b1, Scd2, Fam76a, Gkap1, Blm, Zfp598, Pxdc1, Stx3, Cetn3, Ctso, Gm11346, Ccn2, Cttn, Ggact, Dclk1,
Ankrd40, Dhps, Gprc5b, Dok4, Esf1, H2-M3, Rpl21-ps14, Zfp362, Dbndd2, Gm13835, Tomm20, Ybx1, Ola1, Zkscan5, Gm10275, Rtca, Psmc1, Mink1, Zc3h7b, Lmbrd1, Cirbp, Gimap8, Mesd, Get3, Nr1d1,
Pcnx4, Gm4204, Rpl4, Tbc1d24, Lima1, Ndufaf7, Ehbp1, Tgtp2, Acy3, Rpl5, Sfmbt1, Rpl35, Cyp1a1, Glce, Med4, Inafm1, Abcg2, Cbfa2t3, Nr3c2, Gm10357, Mfng, Prkca, Bloc1s1, Srxn1, Dusp12,
Cul5, Trappc6b, Tnxb, Agpat3, Prkch, Scd1, Shtn1, Inpp5a, Rps12, Mdfic, Mapk12, Lrpap1, Coasy, Mansc1, Fam117b, 1700123O20Rik, Rora, Ift122, Myct1, Tgs1, Rpl21, Zfp820, Rpl22, Eif6, Hycc2,
Gja4, Ufm1, Tef, Ndufb4, Cers4, Xkrx, Cracr2b, Sumf1, Lmbr1, Snupn, Nop53, Spry1, Gnptg, Sfxn3, Tecr, Khk, Dot1l, Chd6, Tipin, Zfp366, Ngrn, Pcdhb3, Lix1l, Klf9, Gm10163,
Insig1, Gm7809, Gm5641, Smc5, Pdp1, Anxa7, Ei24, Rnf19a, Adgrg1, Rpl3, Rfc1, Lemd2, Ndufa10, Dmap1, Qsox1, Hint1, Pgrmc1, Emc4, Tes3-ps, Eif4a3, Ccdc88a, Gm9242, Vps25, Rab12, Plscr4,
Dgke, Cadm3, Lamb2, Gm5967, Nr1d2, Sh3glb2, AI661453, Tmem176a, Zfp27, Phax, Gimap9, Wdr74, Gbp4, Rpl15-ps6, Tbxa2r, Gm28439, Ptk2, Cry2, Rad50, Ppig, Gm6563, Ptma, Trim2, Atraid, Gm12183,
Galnt15, Ssr2, Nynrin, Sdad1, Gimap5, Lmo2, Rpl28-ps1, Arfgap3, Pls3, Whamm, Eci2, Zc3h6, Vdac3, Tmem109, Mios, Eif5a2, Sorbs1, Kremen1, Smad6, Abcd3, 4930503L19Rik, Gm14150, Cyb5r3, Tdrp, Sspn,
Xpo4, Csrp1, Rad17, Nucb2, Gm15459, Aifm2, Lrrc2, Jam3, Nudt9, Stt3b, Uba52, Slc25a4, Cebpzos, Extl2, A430033K04Rik, Gm6863, Htatip2, Kansl2-ps, Tmem255a, Mphosph8, Ccdc25, Sox7, Rps19, Tatdn2, P2rx7,
Fam177a2, Aldh9a1, Rps21, Ncaph2, Selenof, AU019823, Tbc1d8, Anp32b, Eif3h, Mmp28, Xylt2, Per2, Hmgn5, Uri1, Tmed9, Dstn, Ifi208, Sephs1, Gm6451, Rps11, Per3, Unc45b, Gm10222, Zfp358, Clptm1

Set: Neutrophils Deficient Cxcr4 Arntl GSE102309 1
Study: GSE102309
